GSE151195 0 V 1 ERLOTINIB HUMAN
Homo sapiens, Enrichr library RummaGEO DrugPerturbations 2025

Study: GSE151195
Set type: genes differentially expressed after treatment with a drug or compound
Resource: https://rummageo.com/

Up-regulated or higher (7):
- B3GALT5 (beta-1,3-galactosyltransferase 5)
- CLDN14 (claudin 14)
- GABRG3 (gamma-aminobutyric acid type A receptor subunit gamma3)
- GRID2 (glutamate ionotropic receptor delta type subunit 2)
- KCNH5 (potassium voltage-gated channel subfamily H member 5)
- TCL1B (TCL1 family AKT coactivator B)
- TEX11 (testis expressed 11)

Down-regulated or lower (9):
- TEDDM1 (transmembrane epididymal protein 1)
- IVL (involucrin)
- ZNF648 (zinc finger protein 648)
- CACNA1B (calcium voltage-gated channel subunit alpha1 B)
- BRINP1 (BMP/retinoic acid inducible neural specific 1)
- ALPP (alkaline phosphatase, placental)
- IL18RAP (interleukin 18 receptor accessory protein)
- CPA6 (carboxypeptidase A6)
- KIF26A (kinesin family member 26A)
